Set: BRD-K35424586_-666_HEPG2_6.0_h_10.0_um
Species: Homo sapiens
Database: Harmonizome dataset LINCS L1000 CMAP Signatures of Differentially Expressed Genes for Small Molecules
Set type: small molecule perturbation
Association: gene-small molecule associations by differential expression of gene following small molecule perturbation
Measurement: gene expression by L1000 assay

Increased expression (53):
1060P11.3, AHNAK, ANGPTL2, ARHGEF2, AZGP1, BST2, C1QA, CALD1, CCND2, CES1, CRABP2, CRISPLD2, CYP26B1, DDIT4, DNPH1, DUSP5, FADS1, FLNA, FOXO4, H1-0, H2AC6, HERPUD1, IER3, ISLR, MAPT,
MEIS1, MMP11, MXRA5, PALLD, PDE4B, PEG3, PLAU, PSIP1, RAB11FIP1, RPS11, SERPINA3, SERPINA5, SESN1, SFN, SIGMAR1, SLC26A2, SLC2A3, SLC39A6, SORD, SOX9, SSPN, STEAP1, TM4SF1, TMEM14A, TMT1A,
TSPAN8, TTC3, VNN1

Decreased expression (30):
AMIGO2, AQP1, AQP3, ATF5, ATP5MG, CD200, COL2A1, FGF13, FOXG1, GNAS, GPNMB, HBB, IGFBP2, KCNJ15, KRT13, MAGEA3, MAOA, MMP7, NIBAN1, NPY1R, PUF60, RANBP2, S100A8, SMNDC1, SP3,
SST, TLCD3A, TLE4, TSPYL5, TXNDC9
